# SNRNP40

Organism: Homo sapiens
Source: CM4AI KOLF21J CRISPRi Gene Perturbation Atlas, Harmonizome

Up-regulated genes (348):
ZNF99, NLRP1, APOBEC3B, ACTA1, LOXL4, MAP6D1, TMEM63A, PHF12, GATA3, TMEM179, OR2A7, TEX12, PRG4, SLC60A1, DDX53, SCN1B, BTN3A3, SV2A, CASR, NOXO1, CYB5R1, FBP1, ADGB, NCAPH, TAPBPL,
DCTN3, TMEM17, MARCHF11, SCN2B, DRICH1, DPPA3, RNF113B, NMNAT3, FAM43A, OPTC, OVGP1, ZNF892, PAQR3, GALNT7, MYOCOS, DNTTIP1, PODNL1, TMIGD3, KCNH4, SYT15B, RRM1, MYH3, B4GALNT3, RFESD, XCR1,
MYLK2, VWF, MYO1A, PGLYRP1, TLCD2, TEX101, GYPE, ETV2, GET4, CHI3L2, SPINK7, EFCAB9, AHSG, TMEM71, RGS7, NOX3, CFD, PRSS27, TAS2R60, GDF15, NACA2, CCDC38, PDK4, NLRC3, CLC,
GABRB3, C13orf46, PRKAG2, NAB2, ANG, CLDN18, ZNF285, CLEC1A, MUC6, ERMN, KIAA0825, MYF5, ORM2, RDH16, MAT2A, SLC31A2, GOLGA6C, SLC28A3, LRRC7, PLEKHN1, PTH2R, SDR16C5, SULT1A2, TMC8, VSIG10L2,
MAK, CDH15, PMIS2, EFHB, SETD1A, CDH22, ROBO2, G0S2, PRRT1, SLC22A4, HAS1, ARC, SPACDR, VSTM2B, B4GALT1, DUXB, CNTN2, EBI3, TM6SF2, FAM13C, H2BC8, ARHGEF5, C14orf132, MSANTD2, DEUP1,
IGSF6, SAP25, ZNF441, JPH2, ACSS1, RUNDC3B, C2CD4B, SEPTIN7, SLCO1B3, AMER2, CCDC63, SLC37A2, SCEL, KAZALD1, DHDH, ERFL, ARHGEF26, TRHR, MSANTD1, RAG2, KLHL35, HKDC1, RDX, PHF14, SPSB1,
LANCL3, TOR4A, RASSF6, HLCS, ZIC4, N4BP2L2, SSTR5, HYKK, NT5E, LY86, IQCJ, BTN1A1, MGA, RAB43, EPO, LILRA6, GGA1, DENND2D, RBM20, DGCR6, ISCU, FOXN4, EMP1, TMEM171, TFEB,
FNDC1, NEK7, IL36R, PXYLP1, TP53TG5, LIF, TMEM132D, CCP110, TNS4, SPAAR, KLF9, TM4SF19, TUBA3D, RUMY1, MMP3, HSD17B13, SUPT3H, ABLIM1, POM121C, ZNF835, DUSP28, BMP5, XKR3, MSRB1, PPP1R3G,
BATF3, RAB3IL1, KLK13, MTMR14, PHOX2A, NELL1, STAC2, IL11RA, GOSR1, COL20A1, ADPRM, UPK1A, PKHD1L1, MN1, RPGRIP1, RAD51AP2, CAGE1, MTCL1, SERPINA5, MDH1B, CCL2, WDR64, IGFL4, ZNF451, MR1,
LAMP5, FXYD3, ACKR3, F3, HEATR9, FAM169A, ASCL5, MZB1, CARD9, ASPG, MYO18B, FBXO32, TENT5D, FBXO15, FOXO6, ACAP1, PLCB4, RIN3, DCBLD1, CAPN9, PNLIPRP1, RIBC1, AMPD1, AXDND1, ENGASE,
JOSD1, CSAG3, PPFIBP1, PSMA8, RHD, NECTIN3, ALX4, HRG, FOXO3, MRPL53, DMRTB1, CDHR2, OR2A42, CFAP45, AQP3, NCR3LG1, PKD1L1, CEP72, MKS1, NMUR2, HDAC10, GP1BA, ST6GALNAC2, GJA10, ACBD5,
B3GALT2, FNDC7, CCDC32, DDX47, MAP3K9, MUC17, ZBTB44, GBX1, NUDT18, SCNN1D, ARHGAP11A, NFKB1, UGT2B7, AKAP3, HYAL3, RHBDL1, TRIL, NPIPA9, KCNJ9, ANGPTL8, COX7A1, KCNV1, QRFP, FAM32A, CHIC2,
ISL2, SOWAHC, SHBG, CARD6, BCLAF3, SPNS2, LEP, ITIH2, SMAD3, MAST4, DNAJB13, TCIRG1, CIDEB, DPF2, DTNB, C11orf42, KISS1R, BDKRB2, C6orf58, ZNF396, FAM178B, CTSK, PLCD4, RILPL1, MPPED1,
HJV, IL17RB, LOC122526780, SLC35G5, SPMIP2, RAD9A, SLX1A, BSX, C17orf107, SULT1C4, OR51A4, ZIC1, ZPLD1, BTG4, LCT, RNFT2, IVD, USP16, CLDN23, ARHGAP30, IDI2, SPPL3, FAM228A
